Organism: Homo sapiens
Source: Enrichr library LINCS L1000 Chem Pert
Set type: genes differentially expressed after treatment with a drug or compound
Resource: https://clue.io/

Up-regulated or higher (96):
UTP14A, ZNF329, H2BC8, PAX8, E2F1, KIDINS220, ARHGEF17, PODNL1, CTBP2, INF2, IL2RB, GZMK, C6orf120, ADRA1A, IDH1, DPT, CA5BP1, GYG2, KLK13, ZNF512B, ACKR4, CUL4B, TAFAZZIN, IL16, EDEM3,
CAPN10, ACAA2, ATP5MJ, PRPH, PTPN22, LDB3, IFT81, CDKN2A, TM4SF1, ICAM2, CYP51A1, CMPK1, DECR2, TGFB2, CLCNKB, OR10J1, APOA1, LOC100507619, AKAP13, PWP1, ITGA1, CPNE3, PTMA, LMF2, HAX1,
HTR5A, DEXI, ZNF148, DMWD, ABCE1, LPCAT4, HBB, AGER, ITGA10, ATP8A1, PVR, TBX10, DYNC1LI2, CTNNA1, TCF12, KCNMA1, HAVCR1, ANK1, KIF22, DTNA, DLX5, AKTIP, CAD, ITGBL1, ING1,
CORO1A, TBC1D1, ABI2, KAZN, CYP1A2, ITGB5, APOE, PIGF, KBTBD11, CLOCK, GNG5, CROCCP3, B9D2, DOCK9, DNASE2, OPRM1, EPOR, PIP4K2A, MLN, CFAP68, NR2E3

Down-regulated or lower (68):
AURKA, CNIH1, B3GALT4, GP2, RNMT, JUN, EED, CASC3, CD83, HEG1, STK10, FKBP4, DCUN1D4, ARHGAP25, ABCD3, GNPDA1, HLA-DPA1, IGHM, JADE2, COG7, CTSD, CCT8L2, IGF1R, DHRS2, ZNF586,
ABCA6, MELK, HSPH1, ITGA6, BMP2K, KLHL21, SMYD3, EVL, SFN, CDK7, HTATSF1, ATP8B4, CIB2, CYBB, AP3S2, HADHB, PRG4, BABAM2, ADAM22, CYLD, SESN1, MNAT1, HFE, RALA, RNH1,
SQOR, COL9A2, CDV3, GARRE1, IFNA2, CAPRIN1, CHD7, ABCA5, HAND2, DAXX, EML3, GK, CENPC, APEH, ARRB2, IKBKE, DENND1A, AASS

Gene list: CPC006 A673 6H-BRD-K49371609-0.09
